Aceclidine
Homo sapiens, Enrichr library LINCS L1000 Chem Pert Consensus Sigs

Set type: genes differentially expressed after treatment with a drug or compound
Resource: https://maayanlab.cloud/sigcom-lincs/#/Download

Up-regulated or higher (248):
ACKR1, ADAMTS1, ADAMTS5, ADGRF5, ADH1B, AKR1C1, AKR1C2, AKR1C3, ALDH1A1, ALDH1A2, ALDH3A2, ANK2, AOPEP, AOX1, APLP2, AQP3, ARF3, ASPN, ATP5PF, C7, CARTPT, CCL19, CCL21, CCNB1, CCNF,
CD200, CD81, CDC20, CDC25A, CDC25B, CDC42EP4, CDC42SE1, CDKN2C, CEBPA, CFI, CHEK1, CHGA, CHGB, CHIT1, CHRNA3, CHST11, CLEC7A, CLTB, CNTNAP2, COL14A1, COL16A1, CPB1, CRABP2, CRNN, CSTA,
CTNNB1, CTPS1, CTSZ, CYP4B1, DACH1, DBH, DCN, DCTN4, DKK1, DLC1, DSP, EDNRA, EFEMP1, EFR3A, EGFL6, EIF2S3, EIF5A, EMCN, EMP1, ENC1, ENPP2, ENSA, EPB41L3, EPHB2, EPHX1,
EPHX3, ESR1, EXT1, FBLN1, FGFBP1, FGL2, FKBP5, FLRT3, FOLR1, FRZB, GATA3, GATA6, GCHFR, GGT1, GNAS, GPX3, GRIA2, GSN, GSTT1, GULP1, HACD3, HAS2, HGF, HLA-DPA1, HLA-DPB1,
HLA-DQA1, HNMT, HNRNPA0, HOXC6, ID3, ID4, IFITM1, IFITM2, IFITM3, IGF1, IGFBP6, IL18, IL27RA, ISL1, ISLR, ITGAE, ITGBL1, JADE2, KCNK12, KRT19, KRT5, KRT6A, LARP1, LDOC1, LEF1,
LEPR, LGR4, LOXL1, LPAR6, LRRN3, LUM, MAFB, MAL, MALL, MECOM, MEIS2, MET, MITF, MMP12, MMP7, MSLN, MSRB2, NCK1, NDNF, NEBL, NEFM, NFKBIB, NME4, NOS3, NOTCH3,
NPM1, NR1D2, NR2F1, NR2F6, NUAK1, NUTF2, OGN, OLFML1, OLR1, P2RX5, PALMD, PCDH9, PCP4, PCSK1, PDZRN3, PI3, PID1, PITX1, PLCL1, PLEK2, PLEKHA5, PLN, PLPP3, PLXNA2, PNMA8A,
PODXL, POLR2L, PON3, POSTN, PRDX2, PRELP, PRR16, PRSS3, PTGDS, PTGIS, PTTG1, RAI2, RASA1, RASA4, RBBP4, RBMS3, RCAN2, RCBTB2, REEP5, REG1A, REG1B, RGS4, RGS5, RHOBTB3, RIN2,
RRS1, RTN1, S100A10, SERPINA1, SERPINB5, SERPINF1, SERPING1, SFN, SFRP4, SFTPA2, SFTPB, SLC47A1, SLIT2, SLIT3, SMAD7, SNRNP40, SPINT2, SPRR1B, SPRY1, SRSF1, STAP1, STMN2, STT3A, STUB1, STXBP1,
TACC2, TEK, TGM2, THBS1, TIMM9, TIMP2, TIMP3, TMX4, TOMM22, TRH, TRPS1, TUBB, TXNDC15, UBE2E1, VCAN, VNN1, WFDC2, XPO7, YME1L1, YWHAH, ZFP36L2, ZFPM2, ZNF185

Down-regulated or lower (244):
ABCA5, ACKR3, ACSL3, ACTG2, ACTN1, ACTN2, ADAM9, ADM, AK4, AKAP12, AKAP7, ALCAM, ALOX5, ALOX5AP, ANKRD12, ANXA4, ANXA6, APMAP, APOD, ARHGEF6, ARMCX2, ARMCX6, ATF3, ATP2A3, ATP6V1E1,
AZGP1, BCHE, BCL2A1, BEX1, BID, BIRC3, BNIP3L, BPHL, CA2, CAMK2N1, CCL20, CCR7, CD300A, CDK14, CHN2, CITED2, CLC, CLGN, CLIC4, COBL, COQ8A, CORO1A, CPT1A, CRYM, CRYZ,
CTSL, CXCL1, CXCL8, DAPK1, DDIT4, DEFA4, DEFB1, DEPP1, DGLUCY, DHRS2, DNAJA3, DNAJC10, DOK5, DPY19L4, DST, DUSP5, EDEM3, EFHD1, ENPP1, ENPP4, F2RL1, FAM117A, FCGBP, FKBP1B, FNBP1,
FSTL1, GALNT1, GALNT7, GATM, GDF15, GLDC, GOLGA8A, GOLGA8H, GOLM1, GPM6A, GPR137B, GPRC5B, GSAP, HES1, HMG20B, HMOX1, HOMER3, HSD17B6, HSPA13, IER5, IL1RAP, IL32, IMPA1, INSIG2, INTS8,
IRF4, ITGA5, JMJD6, KAZN, KBTBD11, KCTD13, KRT20, LAPTM4B, LRIG1, LTF, LY75, MAGEA3, MAGEA6, MAP1LC3B, MBP, MDFIC, MEX3D, MFSD12, MICB, MINPP1, MLC1, MMD, MS4A3, MSRB1, MT1F,
MT1M, MT1X, MTCL1, MTHFD2, MYBL1, MYBPC1, MYDGF, NAMPT, NDUFB5, NEDD9, NMB, NOSIP, NOTCH2NLA, NPAS2, NPTX2, NTS, NUDT9, NUP93, NXT2, OFD1, OPN3, P4HA1, P4HB, PADI2, PBX1,
PCDH17, PDE4B, PFN2, PIK3C3, PIR, PKIA, PLAC8, PLCG2, PLEK, PLIN2, PLK1, PLOD2, PLP2, PLPP2, POT1, PPBP, PPFIA1, PPP1R1A, PRKAR2B, PRKCB, PROM1, PTGS2, PTX3, RAB29, RASSF2,
RGS1, RGS10, RHOB, RIPK2, RMDN1, RNASE2, RND3, RPS4Y1, RRAGD, RUNX1, RUNX3, S100P, SACS, SCD, SCD5, SCUBE2, SDC4, SEL1L3, SH3BP4, SLC1A1, SLC2A10, SLC38A1, SLC39A14, SLC4A4, SLC5A6,
SLC6A8, SLN, SNX10, SPINK2, SRGN, SRPX, STEAP1, STEAP3, TARP, TBC1D4, TCIM, TDO2, TEX30, TF, TFF1, TFF3, TGFA, TICAM1, TIPARP, TMEM123, TMEM158, TMEM87A, TMSB15A, TNC, TNFAIP3,
TNFAIP6, TOPBP1, TOX3, TP53BP2, TPD52, TPM1, TPST1, TRPM4, TSPO, TSPYL5, TUBB2A, TUBB4A, UAP1, UBE2A, UGT2B15, WDTC1, WSB1, XCL1, YIPF6
